# CPC012 PC3 24H-BRD-K04534322-10.0

Organism: Homo sapiens
Source: Enrichr library LINCS L1000 Chem Pert
Set type: genes differentially expressed after treatment with a drug or compound
Resource: https://clue.io/

Up-regulated or higher (33):
CD4, ATP2B1, PLCE1, PAGR1, KIF18B, GRID2, HNRNPH3, BTF3P11, KAT7, ASAP2, PAX4, C2CD5, CA14, CPD, SMC1A, SNCA, CDC14A, ADD3, ACSF2, ERLIN1, PTK2B, PRY, KDM4A, ATXN10, APEH,
ADH5, DTL, MVB12B, CEP76, ZNF839, ATF1, CDHR1, KHDRBS3

Down-regulated or lower (23):
ASB1 BABAM2 CADM4 DAXX DEGS1 DHRS2 DNAJC1 DNAJC4 FGFR3 GFI1B LHCGR LRP10 LSR MAPKAPK2 NPC1 OXCT1 PRKACA STAT5B TFDP1 ZSCAN18 ZSCAN2 ZSCAN5A ZSWIM1
